Organism: Homo sapiens
Source: Enrichr library RummaGEO DrugPerturbations 2025
Set type: genes differentially expressed after treatment with a drug or compound
Resource: https://rummageo.com/

Up-regulated or higher (1122):
ABAT, ABCA2, ABCB6, ABCC3, ABCD3, ABCD4, ABHD2, ABHD5, ABHD6, ABTB3, ACAP3, ACBD7, ACHE, ACO2, ACOX1, ACP6, ACSBG1, ACSL6, ACSS1, ACTL6B, ACTR3B, ACVR2A, ADAM20, ADAM32, ADCY1,
ADD2, ADGRA1, ADGRV1, ADORA1, ADPRHL1, AGAP2, AGAP9, AGPAT5, AGXT, AHCYL1, AHCYL2, AHNAK2, AK3, AKAP6, AKAP8L, AKAP9, AKIRIN2, AKR1C3, ALDH3A2, ALDH5A1, ALDH6A1, ALK, ALPK1, AMFR, AMIGO1,
AMN1, ANGPTL4, ANK1, ANK2, ANKFN1, ANKRD12, ANKRD13A, ANKRD13B, ANKRD33, ANKRD63, ANO8, ANTXR2, AP1S2, APBA2, APLP1, APOL4, APOL6, APPL2, ARFGEF1, ARHGAP12, ARHGAP21, ARHGAP33, ARHGAP9, ARHGEF26, ARHGEF28,
ARHGEF3, ARHGEF6, ARHGEF9, ARL4C, ARRB2, ARVCF, ARX, ASB6, ASF1A, ASPNAT, ASXL1, ATAT1, ATCAY, ATG4A, ATMIN, ATOSA, ATP10A, ATP11A, ATP11C, ATP13A4, ATP1A3, ATP1B2, ATP2B4, ATP6V0A1, ATP6V0E2,
ATP6V1A, ATP9A, ATRNL1, AVIL, B2M, B3GALT1, B3GNT2, B4GALNT1, B4GALNT3, BAZ2B, BBC3, BBS2, BCL11B, BCL2L1, BCL2L13, BCR, BEGAIN, BEX5, BHLHE22, BHLHE41, BICD1, BID, BLCAP, BMERB1, BRSK2,
BSN, BST2, BTG2, BTN3A3, C11orf87, C11orf96, C12orf76, C14orf132, C1orf21, C1orf226, C2orf66, C4orf54, C6orf141, C6orf15, CA12, CA2, CAB39L, CACNA1B, CACNA2D1, CACNB1, CACNB4, CACNG4, CALB1, CALB2, CALCOCO1,
CALM1, CAMK2B, CAMK2D, CAMKV, CAMSAP1, CAPN10, CAPN5, CAPRIN2, CARD19, CASKIN1, CASQ1, CASTOR2, CBFA2T2, CBX2, CBX8, CCDC112, CCDC121, CCDC85C, CCDC9B, CCKBR, CCL2, CCND2, CCSER2, CD38, CD44,
CD70, CD74, CDC42EP3, CDC42EP4, CDH2, CDH4, CDH8, CDK20, CDK2AP1, CDK5R1, CDKN2AIP, CDKN2C, CDO1, CDPF1, CELF3, CELF5, CELSR2, CENATAC, CEND1, CEP170B, CEP85L, CERS1, CERS6, CES3, CHGA,
CHIC2, CHKA, CHPT1, CHRNA3, CHRNA9, CHST10, CHST7, CIART, CIITA, CKB, CKMT2, CLASP1, CLASP2, CLCN3, CLCN6, CLIC2, CLIP3, CLNS1A, CLU, CMBL, CNGA3, CNGB1, CNIH3, CNKSR2, CNKSR3,
CNTN2, COL4A5, COL4A6, COMMD3-BMI1, CORO2B, CPEB4, CPLX1, CPLX2, CPNE3, CPSF4, CPT1A, CRACD, CRACDL, CRACR2B, CRAT, CREBL2, CRH, CRMP1, CROT, CRY1, CSF1, CSNK1E, CSPG5, CSTPP1, CTNNA1,
CTNNBIP1, CTNND2, CTXN1, CXADR, CXXC1, CYB5A, CYBC1, CYBRD1, CYP2D7, CYP46A1, CYP4F12, CYSTM1, CYTH2, CYYR1, DCAF16, DCLK1, DCLK2, DCTN2, DCX, DDAH1, DDO, DDR1, DDX24, DENND4C, DENND6B,
DHX40, DIO3, DIP2C, DIPK1C, DIRAS3, DISP3, DKK3, DLG1, DLG5, DLL1, DLX1, DLX2, DLX5, DLX6, DNAAF3, DNAJB5, DNAJC18, DNER, DOCK11, DOK5, DOP1A, DPF3, DPYD, DPYSL2, DPYSL3,
DPYSL4, DPYSL5, DRAM1, DRD1, DRD2, DSCAML1, DST, DTNA, DTX3, DUSP28, DYNLL2, DYRK1B, EAF1, EBF3, EBF4, ECI2, EDA2R, EEF1A2, EFNB1, EFR3B, ELAPOR1, ELAVL3, ELAVL4, ELMO1, EML1,
EML6, ENC1, ENHO, ENO2, EOMES, EPCIP, EPHA2, EPHB1, EPHB3, EPHX1, ERAP2, ERICH3, ESPN, EVL, EXTL3, EZR, FABP7, FAM131B, FAM168A, FAM171B, FAM181B, FAM199X, FAM20C, FAM222A, FAM229A,
FAM89B, FBRSL1, FBXL16, FBXO21, FBXO32, FEM1C, FEZ2, FEZF1, FEZF2, FGD6, FGF13, FGF19, FGFR1, FMNL2, FMNL3, FN3K, FNBP1L, FNDC4, FNDC5, FRMD5, FRYL, FSD1L, FTH1, FXR2, FXYD6-FXYD2,
FYCO1, FZD4, FZD5, GABBR2, GABRB2, GABRG3, GABRQ, GAD1, GAD2, GADD45A, GAL3ST3, GAL3ST4, GALNT17, GALNTL6, GARNL3, GATA2, GBA2, GBP5, GCNT2, GDAP1, GDF11, GDI1, GDPD2, GDPD5, GGT7,
GLCCI1, GLUL, GNA11, GNAO1, GNAZ, GNG12, GNG3, GNG4, GNG7, GNG8, GPC1, GPC2, GPD1L, GPM6A, GPM6B, GPN1, GPR137C, GPR176, GPR27, GPR37L1, GPR88, GPRC5B, GRAMD1C, GRB14, GREB1L,
GREM2, GRIA1, GRID1, GRIK3, GRIK5, GRIN2B, GRINA, GRK5, GRPR, GSE1, GSPT2, GSX2, GTF2F2, GTF2I, H3C7, HADHB, HAP1, HAS3, HDAC9, HECA, HECTD2, HECTD4, HES6, HID1, HIGD1A,
HIP1R, HIVEP3, HKDC1, HLA-A, HLA-B, HLA-C, HLA-DMA, HLA-DMB, HLA-DOA, HLA-DPA1, HLA-DQA1, HLA-DQB2, HLA-DRA, HLA-DRB1, HLA-DRB3, HLA-DRB4, HLA-F, HMGN3, HOMER2, HOMER3, HOPX, HOXA3, HOXA4, HOXB2, HPCAL1,
HRH2, HRK, HSD11B1L, HSD17B14, HSDL2, HSP90AA1, HSPA12A, HSPA4L, HUNK, ICA1L, IDS, IGSF1, IGSF5, IGSF8, IGSF9B, IL17D, IL17RD, IL33, ILDR2, IMPG2, INA, INKA2, INPP4A, INPP5D, INSM1,
INSM2, IPO9, IQCN, IRS2, ISL2, ISLR2, ITGA7, JAM2, JKAMP, JPH4, KAT6B, KAT7, KCNAB2, KCNC1, KCND3, KCNE1, KCNH2, KCNJ2, KCNJ9, KCNMA1, KCNMB4, KCNN3, KCNN4, KCNQ5, KCTD13,
KDM4A, KIAA0408, KIAA1549, KIAA1958, KIDINS220, KIF1A, KIF21A, KIF3B, KIF3C, KIF5A, KIF5C, KIFC2, KITLG, KLC1, KLHDC8A, KLHL20, KLHL35, KMT2C, KNDC1, KYAT3, LAMC2, LCN9, LDLRAD3, LETM2, LGALS3,
LGALS3BP, LHFPL3, LIMK1, LIPG, LMO1, LMO2, LMTK1, LMTK3, LNX1, LONRF2, LPIN1, LRATD1, LRP3, LRP8, LRRC3B, LRRC4, LRRC4B, LRRC8A, LRRC8B, LRRC8D, LRRN1, LRRTM2, LSM14B, LYST, LZTS1,
MACF1, MAGEF1, MAGI2, MAGI3, MAMDC4, MAN2C1, MANEAL, MAP1B, MAP3K21, MAP6, MAP7, MAPK1, MAPK11, MAPK4, MAPK8IP1, MAPK8IP3, MAPKAPK3, MAPKBP1, MAPRE3, MARCHF5, MARCHF6, MARCKSL1, MARK1, MATCAP1, MCC,
MCF2L, MCUB, MDGA1, MDM2, MEGF11, METAP1, METRN, MFAP5, MGAT4A, MGRN1, MIB2, MKRN3, MLC1, MMP1, MMP24, MPP2, MRPS6, MSI1, MSI2, MT3, MTM1, MTMR1, MTMR11, MTMR3, MTMR4,
MTSS2, MTTP, MXD4, MYBPC1, MYEF2, MYO6, MYT1L, NAA40, NACAD, NACC2, NAP1L3, NAT16, NCAM1, NCEH1, NDFIP1, NDP, NDRG4, NDUFAF6, NEBL, NECAB1, NEDD9, NEK10, NES, NEUROG2, NEXMIF,
NF2, NFIB, NFIX, NHERF1, NHLH1, NHS, NIBAN1, NIPA1, NKAIN1, NKAIN3, NLGN1, NLGN4X, NLRC5, NMNAT2, NOG, NOPCHAP1, NOS1AP, NOTCH1, NPIPA2, NPIPA8, NR2E1, NRBP2, NRCAM, NRG1, NRXN2,
NSG2, NSMF, NT5C2, NTN1, NTNG2, NTRK3, NXPH3, NYAP1, OCA2, OCLN, OCRL, OSBP2, OSBPL6, OSCAR, PACRG, PACS2, PAIP1, PARP10, PARP11, PAXBP1, PBX1, PCBP4, PCDH10, PCDHA11, PCDHA4,
PCDHB11, PCDHB16, PCDHGA1, PCDHGB6, PCGF5, PCMTD2, PCNX2, PCP4, PCYT1B, PDCL3, PDE1C, PDGFD, PDK3, PDRG1, PEA15, PELI1, PELI2, PEX10, PFKM, PGM2L1, PHEX, PHF21B, PHIP, PHKB, PHLPP1,
PI4KA, PIANP, PIGU, PIK3IP1, PIK3R2, PIK3R3, PIP4K2A, PIP4P2, PIPOX, PITPNM3, PJA1, PKIA, PKMYT1, PLAAT3, PLAAT4, PLB1, PLEKHA7, PLEKHG1, PLPP3, PLPP6, PLPPR2, PLPPR4, PLS1, PLXNA3, PLXNA4,
PLXNB1, PNMA2, PODXL2, PPIA, PPM1E, PPP1CB, PPP1R12C, PPP1R17, PPP2R1A, PRDM16, PRDX2, PRDX5, PREPL, PREX2, PRKAR1B, PRMT9, PROB1, PROC, PRPH2, PRPS2, PRR36, PRXL2B, PSMB8, PSMB9, PSMD10,
PSRC1, PTCH1, PTCH2, PTCHD1, PTCHD4, PTGFRN, PTGR2, PTMS, PTN, PTPN4, PTPRE, PTPRG, PTPRJ, PTPRM, PTPRN2, PTPRS, PTPRZ1, RAB11A, RAB11FIP1, RAB12, RAB33A, RAB39B, RAB3A, RAB40B, RAB6B,
RAB9B, RADX, RAI1, RALGPS1, RANBP9, RAP2C, RASA4, RASA4B, RASGRF2, RASSF2, RBCK1, RBM6, RBPJ, RCAN2, RDH5, REEP1, REEP2, REPS1, REV3L, RFFL, RFK, RFX3, RGL3, RGMA, RGS11,
RGS12, RGS6, RGS8, RHBDD2, RHBDL3, RHOJ, RIMKLA, RIPOR2, RND2, RNF10, RNF11, RNF115, RNF128, RNF180, RNF19A, RNF208, RNF38, RNF44, ROBO3, ROM1, RPL17-C18orf32, RPRD1A, RPS6KA2, RPS6KL1, RRAGD,
RRM2B, RTL5, RTL6, RTN1, RTN3, RTN4, RTTN, RUNX1T1, RWDD2B, SACS, SALL1, SALL2, SAMD13, SAMD8, SAMD9L, SAP30L, SARAF, SARM1, SBF1, SBF2, SCARA3, SCN1A, SCN4B, SCN8A, SCNN1B,
SCRIB, SCRN1, SCRT1, SDK1, SEC14L2, SEC31B, SEL1L3, SEMA5B, SEMA6A, SEMA6C, SEMA6D, SEPTIN14, SEPTIN3, SERINC1, SEZ6, SFXN5, SGCB, SGSM2, SH3BP5, SH3GLB2, SHB, SHE, SHFL, SHOC1, SHTN1,
SIPA1L1, SIRAL2, SLC10A4, SLC12A2, SLC12A6, SLC15A2, SLC17A7, SLC1A3, SLC20A2, SLC25A16, SLC25A18, SLC25A23, SLC25A45, SLC25A53, SLC26A7, SLC26A9, SLC29A4, SLC2A12, SLC32A1, SLC43A2, SLC44A5, SLC45A1, SLC47A2, SLC4A11, SLC4A3,
SLC4A7, SLC4A8, SLC5A3, SLC6A16, SLC6A20, SLC6A8, SLC9A4, SLCO5A1, SMAD1, SMARCA2, SMARCC2, SMIM29, SMOC1, SNAP47, SNAPC3, SNCAIP, SNN, SNRPN, SNTG1, SOCS6, SOX11, SOX2, SOX21, SOX4, SP9,
SPAG9, SPIRE1, SPRY2, SPTBN2, SRD5A1, SRGAP2, SRI, SRRM4, SSX2IP, ST6GALNAC5, ST8SIA2, ST8SIA5, STAMBP, STIM2, STK17A, STK32A, STK33, STK36, STK39, STMN2, STMN3, STMN4, STRADB, STX1A, STXBP1,
SUPT7L, SUSD6, SV2A, SVOP, SYBU, SYCP2, SYN1, SYNE2, SYNGR3, SYNJ2, SYNM, SYP, SYT12, SYT14, SYT17, SYT5, TAGLN3, TANC2, TAPT1, TBC1D12, TBC1D17, TBC1D9, TBR1, TBX1, TCEAL1,
TCEAL2, TCEAL4, TCEAL6, TECPR1, TERF2IP, TFDP2, THBS4, THSD4, TIMP2, TINCR, TKTL1, TLE1, TLE2, TLE5, TMCC1, TMCC2, TMEM121B, TMEM131, TMEM132A, TMEM132E, TMEM135, TMEM150C, TMEM151B, TMEM154, TMEM158,
TMEM178A, TMEM178B, TMEM221, TMEM35A, TMEM38A, TMEM59L, TMEM64, TMEM98, TMOD2, TMPRSS5, TMSB15C, TMT1B, TMTC2, TNK2, TNKS, TNRC6C, TOLLIP, TOM1L2, TOX, TOX3, TP53INP1, TP53INP2, TPGS2, TPST2, TRIB2,
TRIM16, TRIM2, TRIM22, TRIM24, TRIM37, TRIM46, TSPAN11, TSPAN14, TSPAN5, TSPYL1, TTBK1, TTC9, TUBA1A, TUBB3, TULP4, TXNRD1, UAP1L1, UBA7, UBE2H, UBE2L6, UCP2, UNCX, UPF3A, UPRT, USF2,
USP2, USP20, USP49, USP6NL, VAMP2, VAV2, VAX1, VEGFB, VEZT, VLDLR, WDFY3, WDR44, WDR47, WDR6, WHAMM, WWTR1, XPR1, YPEL1, YPEL3, YWHAQ, ZAR1, ZBTB18, ZBTB33, ZBTB7C, ZCCHC18,
ZDHHC21, ZEB1, ZFAND6, ZFP30, ZFTRAF1, ZHX3, ZMAT1, ZMAT3, ZNF253, ZNF337, ZNF365, ZNF385D, ZNF428, ZNF436, ZNF441, ZNF561, ZNF580, ZNF589, ZNF664, ZNRF1, ZRSR2, ZSCAN18

Down-regulated or lower (960):
AATF, ABCE1, ABLIM1, ACBD3, ACO1, ACOD1, ACOT9, ACVR1, ADA2, ADAM19, ADAMTS1, ADAMTS20, ADCY7, ADGRL3, ADPGK, AEBP1, AGBL2, AGPAT2, AGTR1, AHCTF1, AHCY, AHDC1, AHR, AHSA1, AKR7A2,
ALCAM, ALDH18A1, ALG12, ALG2, ALKBH5, ALKBH7, AMOTL1, ANKRD26, ANKRD50, ANLN, ANO4, ANP32B, ANXA2, ANXA5, AP2M1, AP5B1, APAF1, APLP2, APOE, ARCN1, ARF1, ARF4, ARHGAP11A, ARHGAP23, ARHGAP28,
ARHGDIB, ARHGEF1, ARHGEF10, ARHGEF16, ARHGEF35, ARHGEF40, ARID3A, ARMCX2, ARPC1B, ARPC3, ARRDC3, ARSL, ASXL2, ATAD3A, ATIC, ATM, ATOH8, ATP10D, ATP1A4, ATP8B2, ATXN1L, AURKA, AURKB, AXL, AZIN2,
B4GALT1, BAZ1B, BAZ2A, BCL2L11, BCL2L12, BET1, BET1L, BIN1, BIRC5, BIRC7, BLM, BNC2, BRCA1, BRINP1, BRIP1, BRPF3, BUB1, BUB1B, C12orf57, C1orf198, C3orf80, C8orf48, CACHD1, CALHM6, CALR,
CALU, CAPNS1, CARNMT1, CASP8AP2, CCDC117, CCDC33, CCDC59, CCDC86, CCNA2, CCNB1, CCNB2, CCS, CCT3, CCT5, CD164, CD200, CD200R1, CD82, CDC20, CDC25C, CDC37, CDC42EP5, CDC6, CDCA2, CDCA5,
CDCA8, CDK2, CDV3, CEBPD, CENPE, CEP350, CFAP73, CFDP1, CHAF1A, CHD4, CHEK1, CHEK2, CHMP1B, CHST14, CHSY3, CHURC1-FNTB, CKAP2L, CKAP4, CKS1B, CLDN12, CLINT1, CLN6, CNIH1, CNOT10, CNTN4,
CNTROB, COG6, COL7A1, COLGALT1, COPA, COPB1, COPB2, COPG1, COPZ1, COX7A2L, CREB3L1, CREB3L2, CRYBG3, CSE1L, CSGALNACT1, CSPG4, CSRNP1, CST2, CTDSP1, CTLA4, CTPS1, CUL7, DAAM2, DAD1, DARS1,
DAZAP1, DCAF13, DCAF15, DCBLD1, DDB1, DDOST, DDX1, DDX18, DDX56, DEPDC1, DERL1, DFFA, DHCR24, DISC1, DLC1, DLGAP5, DLST, DMAC1, DNAJB11, DNAJC14, DNAJC2, DNAJC5, DNAJC9, DOCK9, DPY19L4,
DROSHA, DYNC2I1, DYNLT3, EARS2, EBNA1BP2, ECPAS, EDEM1, EEF1AKMT4, EFS, EGFL7, EGLN2, EHD3, EIF1AX, EIF2AK1, EIF2S3B, EIF3B, EIF3C, EIF3J, EIF3K, EIF3M, EIF4A1, EIF4G1, EIF5AL1, EIF5B, EIF6,
ELL2, ELOF1, EML4, ENOSF1, ENTPD4, ENTPD5, ENTPD7, EOGT, EPAS1, EPRS1, ERC1, ERCC6L, ERGIC3, ERLIN1, ERO1A, ERP44, ESYT1, ESYT2, ETS1, EVA1B, EXO5, EXOC3L2, EXOSC9, FAM107B, FAM114A1,
FAM120B, FANCL, FARP2, FAT1, FAU, FBH1, FBXL12, FCF1, FCRLA, FKBP10, FKBP14, FKBP5, FLII, FLNB, FLRT2, FLT1, FLVCR2, FMN1, FMNL3, FNBP1, FOXP2, FRMD6, FST, FUCA2, FUT4,
FYB1, FYTTD1, FZD6, G2E3, G3BP1, GALNT1, GANAB, GART, GASK1B, GBGT1, GCN1, GDI2, GDNF, GEMIN7, GFPT1, GGA2, GJD3, GLG1, GLMN, GLP2R, GLRX3, GLS2, GLT8D1, GMPPA, GNAI1,
GNAL, GNB4, GNL2, GNL3, GNPAT, GNPNAT1, GOLGA2, GOLGA3, GOLPH3, GOLT1B, GORASP2, GPR107, GPR180, GPR19, GPX8, GREB1, GRN, GSN, GSTK1, GSTM1, GSTP1, GSTZ1, GTF2F1, GTF3C3, GTPBP4,
GYG2, GZMA, H2AZ1, HACL2, HADHA, HAS2, HDLBP, HEATR3, HECTD1, HGSNAT, HID1, HIF1A, HIVEP1, HMGA2, HMMR, HNRNPC, HNRNPF, HNRNPM, HSP90AB1, HSP90B1, HSPA5, HSPD1, HTR1B, HTR1E, HUWE1,
IARS1, IBTK, IER3IP1, IER5L, IFNGR1, IFT122, IFT57, IGDCC4, IGF1R, IGF2BP1, IGFBP5, IKZF2, IL4R, ILF2, IMPACT, IMPDH2, INPP1, INPP5F, INSC, IPO5, IPO7, IQGAP3, IRAK4, ISYNA1, ITGA5,
ITGAV, JAK3, JAZF1, JPT2, KARS1, KCNK6, KCTD10, KCTD20, KDELR1, KDELR2, KHNYN, KIAA1755, KIF18A, KIF20A, KIF20B, KIF22, KIF23, KIF2C, KIF4A, KIRREL1, KLF10, KLHL29, KLRC2, KLRC3, KLRC4-KLRK1,
KNTC1, KPNA2, KPNB1, L1CAM, LAGE3, LAMB1, LARGE1, LATS2, LDHB, LDLR, LGALS8, LGALSL, LGMN, LHX8, LINC02798, LMAN1, LMF2, LMLN, LMNA, LMNB2, LOXL2, LPAR6, LPIN3, LRCH3, LRIG1,
LRPPRC, LRRC15, LRRC59, LTBR, LTN1, LXN, MACIR, MAD2L1, MAGED1, MAGED2, MAGEL2, MAGT1, MALRD1, MANF, MAP3K20, MAP3K3, MAP4K5, MAP7D3, MARVELD1, MBTPS1, MCEE, MCHR1, MCM3AP, MCMBP, MCTP2,
MCU, MDFIC, MEAK7, MECOM, MED8, MEF2D, MELK, MGMT, MIA3, MIDEAS, MLEC, MLXIP, MMAB, MMADHC, MMP14, MMRN1, MOGAT1, MOGAT2, MON2, MPG, MPP7, MPZL1, MRPL14, MRPL3, MRPL39,
MRPL40, MRPL51, MRPS27, MSH6, MTFP1, MTHFD2, MTR, MYADM, MYBL1, MYBL2, MYDGF, MYL12A, MYO19, MYO1E, MYOZ2, MYRF, NANS, NAV2, NCALD, NCAM2, NCAPD2, NCAPG, NCAPG2, NCAPH, NCK2,
NDC80, NDEL1, NECTIN2, NEDD8, NEK9, NEO1, NFATC2, NID1, NIPAL2, NKD1, NKD2, NMD3, NME2, NMT1, NOC2L, NOLC1, NOP56, NPM1, NPM3, NPRL2, NR2F2, NRBF2, NRDC, NRIP1, NUDC,
NUDCD1, NUDT12, NUMA1, NUMB, NUP107, NUP205, NUP214, NUP37, NUP62, NUP98, OBSCN, ODAD2, ODF2, OFD1, OGFOD1, OLIG3, OPTN, OR2W3, OSBPL5, OSR1, OSTC, OTULINL, OVCH2, P3H1, P3H2,
P3H3, P4HB, PABPC4, PACSIN3, PARP8, PARVA, PBX2, PCDHB15, PCDHGB7, PCTP, PCYOX1, PDCD11, PDCD5, PDE12, PDE4B, PDE8A, PDIA3, PDIA4, PDIA5, PDPK1, PDXDC1, PDZRN3, PEAR1, PES1, PFN1,
PGM3, PGRMC1, PHACTR2, PHACTR4, PHF6, PITRM1, PKDCC, PKNOX2, PKP2, PKP4, PLAGL1, PLEKHA8, PLEKHG3, PLK1, PLXDC2, PLXND1, PNPLA4, POGLUT2, POGLUT3, POLE, POLE3, POLE4, POLK, POLR2A, POLR3D,
PPFIBP1, PPIB, PPID, PPIL1, PPM1H, PPP1CA, PPP1R13L, PPP1R9B, PPP2R1B, PPRC1, PRC1, PRDX4, PRELID2, PRKAR2A, PRKCD, PRKCSH, PRMT2IP, PRMT5, PRPF19, PRPF38B, PRPF4, PRRC1, PRRG1, PRSS56, PRUNE1,
PSCA, PSMA3, PSMA5, PSMD14, PTBP1, PTGR1, PTMA, PTP4A2, PTPN13, PTPN14, PTPRD, PTX3, PUDP, PWP2, PWWP3B, PXDN, QARS1, QPCTL, RAB32, RAB34, RAB3B, RAB5B, RABAC1, RABGGTB, RACGAP1,
RAD23B, RAD51, RANBP1, RARG, RARS1, RASSF1, RBM10, RBM3, RBMS1, RBMS3, RCC1, RCC2, RCCD1, RECK, RECQL, RER1, RETREG3, REXO2, RFTN2, RIBC2, RIN3, RIOX2, RMI2, ROMO1, RORA,
RPF2, RPH3AL, RPL15, RPL19, RPL22L1, RPL35, RPL36, RPL38, RPL41, RPLP1, RPN1, RPS13, RPS26, RPS29, RPS6KA1, RPS6KA3, RRBP1, RREB1, RTL8A, RUSC1, S100A11, S100A9, S1PR2, SACK1D, SAE1,
SAMD5, SAR1A, SCARA5, SCYL1, SDK2, SEC11A, SEC13, SEC16B, SEC23A, SEC24A, SEC24C, SEC24D, SEC31A, SEC61G, SEC62, SELENOP, SELENOS, SEMA3C, SEMA3D, SENP1, SEPTIN10, SERPINA5, SERPINE2, SH2D4A, SH3GL1,
SH3KBP1, SHC1, SHCBP1, SIDT2, SIGMAR1, SIPA1L2, SIVA1, SIX2, SIX5, SKA1, SLC1A5, SLC22A15, SLC25A15, SLC25A24, SLC25A3, SLC25A37, SLC25A40, SLC26A2, SLC26A6, SLC2A10, SLC2A3, SLC30A5, SLC35A2, SLC35E1, SLC38A10,
SLC39A13, SLC39A14, SLC39A7, SLC4A2, SLC7A6, SMAD3, SMAD6, SMARCD2, SMC1A, SMNDC1, SMTN, SMYD2, SMYD4, SNAP23, SND1, SNRPB, SNRPD2, SORBS3, SPARC, SPATA9, SPDL1, SPECC1L, SPHK1, SPRY1, SPSB1,
SPTY2D1, SRD5A3, SRGAP2C, SRP54, SRPRA, SRSF1, SSH1, SSR1, SSR2, SSR3, SSR4, ST3GAL2, ST6GAL1, STAMBPL1, STAT6, STIL, STK26, STK4, STOML2, STT3A, STT3B, STX5, SUFU, SUGT1, SUMF2,
SUPT16H, SURF4, SYDE1, SYNGAP1, TACC3, TAMALIN, TANK, TASOR2, TBC1D2B, TBC1D31, TBC1D9B, TBL2, TCF7L2, TCFL5, TCOF1, TDG, TEAD4, TES, TEX30, TFG, TFPI, TGFB1, THBS1, THEM4, TK1,
TLE3, TLN1, TM9SF2, TMED2, TMED3, TMED7, TMED8, TMED9, TMEM106A, TMEM109, TMEM132C, TMEM185B, TMEM200B, TMEM214, TMEM243, TMEM258, TMEM263, TMEM39A, TMEM45A, TMEM50A, TMEM92, TMF1, TMPO, TMSB10, TNFAIP3,
TNFAIP6, TNFRSF21, TNS3, TOMM5, TOMM70, TOP2A, TOX4, TP53TG3F, TPD52L2, TPM3, TPR, TPT1, TRAF3, TRAM1, TRIM28, TRIM44, TRIM6-TRIM34, TRIM8, TRIOBP, TRIP11, TRIP13, TRPV4, TSLIG3A, TTC17, TTF2,
TTK, TUBA1C, TUBB4B, TWF2, TXLNA, TXNDC11, TXNDC12, TXNDC5, TXNRD3, U2AF2, UACA, UBAP2, UBB, UBE2C, UBE3B, UBN1, UFL1, UGDH, UGGT1, UGP2, UQCRFS1, USH2A, USO1, USP13, USP48,
UST, UTP6, VANGL1, VAT1, VDAC1, VIPAS39, VSIR, VTA1, VWA1, WARS1, WASF2, WBP1L, WDHD1, WDR11, WDR36, WDR4, WDR45, WDR46, WDR75, WIPF1, WIPI1, WNT3A, WNT5A, WWC3, XBP1,
XKR8, XPO1, XPO7, XRCC5, XRCC6, XYLT1, XYLT2, YAP1, YARS2, YEATS2, YIF1A, YIF1B, YIPF2, YIPF5, YME1L1, ZBTB38, ZC3H13, ZDHHC1, ZDHHC16, ZDHHC5, ZEB2, ZFHX3, ZFYVE16, ZNF185, ZNF318,
ZNF362, ZNF469, ZNF506, ZNF518B, ZNF536, ZNF608, ZNF667, ZNF697, ZNF829, ZP4

Gene set: GSE162892 3 V 0 ISOX HUMAN
Study: GSE162892
